Organism: Homo sapiens
Source: Harmonizome dataset DeepCoverMOA Drug Mechanisms of Action
Set type: drug perturbation
Association: gene-small molecule associations by differential expression of gene following small molecule perturbation
Measurement: protein expression by mass spectrometry

High expression (99):
- DEPTOR (DEP domain containing MTOR interacting protein)
- TAGLN (transgelin)
- TFAP4 (transcription factor AP-4)
- NIBAN1 (niban apoptosis regulator 1)
- TUT1 (terminal uridylyl transferase 1, U6 snRNA-specific)
- COL13A1 (collagen type XIII alpha 1 chain)
- CEMIP (cell migration inducing hyaluronidase 1)
- H1-6 (H1.6 linker histone, cluster member)
- TLE1 (TLE family member 1, transcriptional corepressor)
- GPT2 (glutamic--pyruvic transaminase 2)
- HOXB9 (homeobox B9)
- NAV2 (neuron navigator 2)
- HPCAL4 (hippocalcin like 4)
- THSD4 (thrombospondin type 1 domain containing 4)
- PDCD4 (programmed cell death 4)
- NOS1AP (nitric oxide synthase 1 adaptor protein)
- PCK2 (phosphoenolpyruvate carboxykinase 2, mitochondrial)
- RPE (ribulose-5-phosphate-3-epimerase)
- ZNF697 (zinc finger protein 697)
- FHIT (fragile histidine triad diadenosine triphosphatase)
- PLIN2 (perilipin 2)
- NR4A2 (nuclear receptor subfamily 4 group A member 2)
- SLC1A4 (solute carrier family 1 member 4)
- VSNL1 (visinin like 1)
- CTH (cystathionine gamma-lyase)
- FRAS1 (Fraser extracellular matrix complex subunit 1)
- KAT6A (lysine acetyltransferase 6A)
- SRD5A3 (steroid 5 alpha-reductase 3)
- ZNF397 (zinc finger protein 397)
- NPTXR (neuronal pentraxin receptor)
- BDP1 (BDP1 general transcription factor IIIB subunit)
- KLF4 (KLF transcription factor 4)
- TGIF1 (TGFB induced factor homeobox 1)
- OTX1 (orthodenticle homeobox 1)
- CNTNAP3 (contactin associated protein family member 3)
- FZD2 (frizzled class receptor 2)
- FGFBP1 (fibroblast growth factor binding protein 1)
- NHSL1 (NHS like 1)
- TNS4 (tensin 4)
- GLRX2 (glutaredoxin 2)
- TCOF1 (treacle ribosome biogenesis factor 1)
- ZNF76 (zinc finger protein 76)
- ICAM5 (intercellular adhesion molecule 5)
- TPM2 (tropomyosin 2)
- ZBED2 (zinc finger BED-type containing 2)
- MED31 (mediator complex subunit 31)
- FAM107B (family with sequence similarity 107 member B)
- ZDHHC6 (zDHHC palmitoyltransferase 6)
- OBSL1 (obscurin like cytoskeletal adaptor 1)
- GTF3C6 (general transcription factor IIIC subunit 6)
- ZNF664 (zinc finger protein 664)
- AURKAIP1 (aurora kinase A interacting protein 1)
- SINHCAF (SIN3-HDAC complex associated factor)
- ZNF33A (zinc finger protein 33A)
- DNAJB9 (DnaJ heat shock protein family (Hsp40) member B9)
- TMEM231 (transmembrane protein 231)
- PHGDH (phosphoglycerate dehydrogenase)
- HES1 (hes family bHLH transcription factor 1)
- TUBE1 (tubulin epsilon 1)
- POFUT3 (protein O-fucosyltransferase 3)
- ZIC2 (Zic family zinc finger 2)
- MYBPC1 (myosin binding protein C1)
- ANP32A (acidic nuclear phosphoprotein 32 family member A)
- ARSG (arylsulfatase G)
- UBE2E2 (ubiquitin conjugating enzyme E2 E2)
- HOXB8 (homeobox B8)
- ADPRHL1 (ADP-ribosylhydrolase like 1)
- MICAL2 (microtubule associated monooxygenase, calponin and LIM domain containing 2)
- KLF13 (KLF transcription factor 13)
- GHITM (growth hormone inducible transmembrane protein)
- ETV6 (ETS variant transcription factor 6)
- SLC38A1 (solute carrier family 38 member 1)
- SUSD2 (sushi domain containing 2)
- ASIC1 (acid sensing ion channel subunit 1)
- ADGRG1 (adhesion G protein-coupled receptor G1)
- GLI4 (GLI family zinc finger 4)
- HDDC3 (HD domain containing 3)
- SIPA1L2 (signal induced proliferation associated 1 like 2)
- MARCKS (myristoylated alanine rich protein kinase C substrate)
- MMACHC (metabolism of cobalamin associated C)
- ABCC3 (ATP binding cassette subfamily C member 3)
- PALB2 (partner and localizer of BRCA2)
- C1orf226 (chromosome 1 open reading frame 226)
- SESN2 (sestrin 2)
- RECQL5 (RecQ like helicase 5)
- F3 (coagulation factor III, tissue factor)
- IRS2 (insulin receptor substrate 2)
- SKIL (SKI like proto-oncogene)
- LYRM1 (LYR motif containing 1)
- ACY1 (aminoacylase 1)
- FZD7 (frizzled class receptor 7)
- COQ8A (coenzyme Q8A)
- MUTYH (mutY DNA glycosylase)
- CD55 (CD55 molecule (Cromer blood group))
- INPP4B (inositol polyphosphate-4-phosphatase type II B)
- DNASE2 (deoxyribonuclease 2, lysosomal)
- MAP1B (microtubule associated protein 1B)
- RNF170 (ring finger protein 170)
- ODAD2 (outer dynein arm docking complex subunit 2)

Low expression (100):
PEX7, MT2A, OSGIN1, RGPD8, DPYD, ZNF275, ENO1, MIEF2, PTRHD1, ZRANB1, IGFBP6, PJA1, GEM, SEZ6L2, GAS6, TTLL4, CCND3, PPTC7, CPA4, CST6, TMEM94, TP73, RAB26, IL10RB, ESAM,
NOTCH3, PROS1, SEMA7A, ZFPM1, DNM1, JUN, TGFB1, TAF1D, LDLR, DUSP14, AZGP1, FRRS1, SLC6A17, UHMK1, KLK6, HSH2D, SYTL3, TRIML2, APOL2, LGALSL, DEAF1, SPC24, CTNNAL1, GAS2L3, UNC13C,
ANKEF1, PPP1R14C, RNF135, AIF1L, HAS3, C6orf136, HDAC8, MYH15, SRXN1, UBXN2A, PRRG1, WSB2, KLHL21, TNFSF9, B3GNT3, FAM171A2, FAM117A, NEU1, CLU, DHRS2, KCTD17, ANKRD10, FSTL3, FBXW5, SUMO2,
TEC, RRM2, ZNF428, SLC25A44, APBB1, RGN, TMEM184A, DENND2B, ITPKB, UNC13D, METTL17, NDFIP2, PRKCH, JCAD, NAB2, KPNA2, ALG13, GEMIN6, GJB3, CDC42BPG, CLSTN3, LZTS1, DLD, HSPB1, CEP44

Gene set: Spautin-1
Link: https://pubchem.ncbi.nlm.nih.gov/compound/51037431
